Organism: Homo sapiens
Source: CM4AI KOLF21J CRISPRi Gene Perturbation Atlas, Harmonizome

Up-regulated genes (248):
CHRDL2 MLC1 RNF224 SEC23IP COL19A1 PPBP CD80 PRRT4 FAM241B NKX2-5 NSUN5 HMX3 CCDC198 SKOR1 SIGLEC16 ODAM ZIM2 SERPINA11 TCERG1L CD68 C8orf74 CCL5 ACO1 TXLNB SLC9A2
STK16 IMPG2 MMP10 MCHR1 TUBA3D RNASE11 MYL4 PNMA6F ZNF257 DOK7 VCX3A ASB4 CYP3A4 ZAR1L GPRC6A BAIAP2L1 ANKRD62 THPO GNRH2 SULT1A4 IGLL1 TBX21 FIBIN LHX5 LYPD5
P2RX6 CRHR1 ANKRD2 PARD6B DDTL TACR2 ZER1 TBCK FAHD2B NPR3 BTG4 ARMC5 CCDC85B CBS CIBAR2 ZNF85 PLA2G3 FRK CLDN2 MRPL58 AQP7 APOBEC3H COX6A2 FIGLA HK3
RNF113B SMURF1 CHCT1 ADAM28 INSM1 MYO1G CBY2 AMBP HTR1B ZNF784 STRIT1 PLA1A H4C14 NPAP1 GBP4 NDRG1 THRSP TMEM190 IRF6 TTN GNLY MSMP SPMIP8 UPB1 FEM1A
C3AR1 VAV1 CA1 NCR3 ITGBL1 SLC46A3 MYO7B DES SOX17 AGAP2 PRSS33 PTGER2 DMBX1 VSTM2A PLVAP PCDHB6 CFAP157 SHISA3 HJV CLEC19A MPP4 SMIM23 WFDC10A UTS2 IRX1
BTNL2 PF4V1 NEU4 FGF22 CD8A GLRA3 NOTCH3 MYOT DOCK6 PTH2 LVRN LAIR1 C20orf204 CLIC5 SLC39A12 LGALS14 PRDM12 TLE2 ZC3H11B SIX2 GPR52 HNF4G CLDN12 TEX19 USH1G
LRRC46 KDM8 KCNA7 ZNF233 CALHM5 SPEGNB CFAP276 PIK3R6 ORM2 ACKR3 AAR2 DPM3 CTRB1 OR2I1 CNTNAP4 SPMIP2 APOBEC1 SIX1 PHF12 ENDOU APOH ANXA3 WNT8B NRGN PRH2
IL2RA ARMH2 OPN5 OCM2 PPP1R14B ZNF436 TOGARAM1 RGPD4 MIP SARS2 MAG DNAI2 PLA2G2A DNAAF4 TSSK4 MAP1LC3C CIMIP3 BBS1 DRD1 MTRES1 GSC2 RERE MAGEA6 CORO2A ADGRE5
FRY MC5R SYT5 IYD LTBP2 OAS1 SATB2 SLC37A2 ABCC12 MS4A3 AMN IL36G SLC15A5 TCF21 CARD6 RXFP2 TENT5D GAL3ST2 TSGA13 SP7 DEF6 C22orf31 STXBP5L IL33 ZPLD1
THEM5 TOMT GMPS SCRT2 METTL25 ETV2 CORIN LRRC15 CORO6 S100Z PTP4A1 NT5C1B MOBP TUBGCP4 FAM151A MAP3K7CL AOC3 WDR87 VPREB3 KRTAP5-11 C5orf46 OR1E1 MEIOSIN

Silenced gene: CENPV
